Organism: Homo sapiens
Source: Enrichr library RNAseq Automatic GEO Signatures Human
Set type: genes differentially expressed between conditions of a GEO RNA-seq study

Up-regulated or higher (250):
ABCA4, AC025335.1, ADAMTS16, ADAMTS6, ADGB, ADPRHL1, ADRB2, ADTRP, AEN, AGAP6, AKAP12, ALPK2, AMIGO2, ANKRD1, ARC, AREG, ARHGAP25, ARID5A, ATF3, ATXN7L2, BBC3, BCL2A1, BDKRB1, BHLHE40, BICD1,
BIK, BMP2, BTG2, C3orf52, C3orf80, CAPN13, CCL3, CCL4, CCN1, CCN2, CD274, CD44, CD83, CDC25A, CDKN1A, CEBPB, CEMIP, CH17-472G23.4, CH507-42P11.8, CHRNA9, CITED2, CLCF1, CNN1, COL6A3, CREB5,
CSF1, CSF2, CSRNP1, CSRP1, CTPS1, CXCL3, CYP27B1, CYP4F11, DGKD, DPF3, DUSP1, DUSP10, DUSP14, DUSP2, DUSP8, DYNLT4, EDN1, EIF1, ESM1, ETS1, ETS2, EXT1, FGF1, FGF5, FHL2,
FKRP, FOSB, FOSL1, FOSL2, FOXC1, FOXD1, GADD45A, GATA6, GBP1, GDF15, GEM, GFPT2, GNL2, GPR176, GPR87, GRB10, HBEGF, HERPUD1, HIVEP1, HIVEP2, HIVEP3, HSPA5, HSPB8, ICOSLG, IGF1R,
IL11, IL27RA, IL32, IL4I1, IL4R, IL6, IL7R, INHBA, INKA2, INO80C, INSL4, INSYN2A, IRAK2, IRF1, ITPRIP, JUN, JUNB, JUND, KCNF1, KCTD11, KDM6B, KLHL21, KRT16, KRT17, KRT34,
KRT79, KRTAP2-3, LATS2, LCAT, LFNG, LIF, LIMA1, LORICRIN, LRRC4C, LRRC73, MAFF, MAFK, MAP2K3, MAP3K14, METRNL, MFGE8, MICAL2, MMP24OS, MMP9, MYC, MYO1E, N4BP3, NAF1, NAV3, NECTIN4,
NFATC2, NFKB1, NFKB2, NFKBIA, NFKBIE, NFX1, NGF, NIPAL4, NKX2-5, NOCT, NR0B1, NR4A1, NR4A3, NRG1, NRIP3, OLFM2, PANX1, PCDH7, PCID2, PDLIM4, PHLDA2, PHLDA3, PLAUR, PLK3, PMEPA1,
PRR22, PRR9, PTHLH, PTPRE, PTX3, PXDC1, RAB7B, RAET1L, RASGEF1C, RASL10A, RCL1, RELB, RFPL4A, RNF19B, RP11-2C24.9, RP11-443P15.2, RP11-536P16.5, RP11-64B16.2, RPL12P14, RRAD, RUNX3, RYR2, SAMD4A, SCG5, SDC4,
SEMA7A, SERPINB2, SERPINB8, SERPINE1, SERTAD1, SESN2, SH2B3, SHB, SIK1, SLC20A1, SLC7A1, SLC7A6, SLFNL1, SNAI1, SPANXN3, SPHK1, SPOCD1, SPON1, SRF, STX11, SYNJ2, TAF4B, THBD, THBS1, TIMM23B,
TMEM217, TMEM52B, TNF, TNFAIP1, TNFAIP3, TNFRSF10B, TRAF1, TRAF3, TRIM9, TRIML2, TUFT1, TUSC1, UAP1, UBALD1, USP43, WT1, XIRP1, YBX3, YRDC, ZC3H12A, ZFP36L1, ZFP69B, ZNF485, ZNF697, ZNF7

Down-regulated or lower (250):
AARD ABCA17P ABHD15 ABHD6 ADGRA2 AGPAT4 ALPK1 AMOT AR ARHGAP11B ARHGEF39 ARL4C ARL4D ARL5C ASAP3 ATOH8 ATP2B4 ATP7B AURKA BMF BMP4 BORA BORCS6 BPGM BRD8
BUB1 BUB1B CAMSAP3 CAPN3 CAVIN2 CBFA2T2 CCDC177 CCNB1 CCNF CD180 CDC20P1 CDC25C CDCA2 CDCA3 CDCA8 CDKN2C CDKN2D CDON CENPA CHAD CIT CNIH3 CYP39A1 CYP4F12 DBP
DCAF5 DCAF7 DDIT4 DLG3 DNMT3B EFNA3 EFNA4 EPHB3 ERBB3 ETV6 FADS1 FAM110A FAM110D FAM117B FAM171A2 FBXO2 FOXO6 FOXS1 FZD2 GATA5 GBGT1 GDF11 GDPGP1 GLI3 GNAZ
GPR162 GPR20 GPR55 GPRC5B GPSM2 GRIN2B GTSE1 GYG2 H2AC15 H2BC20P H2BC21 H3C10 H4C14 H4C5 HCG27 HJURP HMX2 HOXA1 HOXA5 HOXA6 HOXB13 HOXB5 HOXB6 HOXC11 HOXC13
HOXC4 IFIT1 IFNLR1 IHO1 IL22RA1 IMPA2 INAVA INHBE IRF2BPL IRX3 JAG2 JAKMIP2 JPH4 KCNH2 KCNJ8 KCNK10 KIF20A KIF2C KIF4A KIF5A KIFC1 KMT5A KNSTRN KPNA2 LCTL
LMNB1 LMX1B MAMSTR MBOAT1 MEX3A MKI67 MN1 MTCL2 MTMR9LP MTRFR MXD3 MYCL MYCN MYT1 NCAPD2 NDE1 NEIL3 NEK2 NEURL1B NF1P8 NFE2 NFIA NOL4L NOVA2 NPFFR1
NRP1 NSUN7 NYAP1 NYNRIN OPRK1 OPRL1 ORAI3 PEX11A PGPEP1 PHF21A PIF1 PIK3C2B PIK3R3 PIMREG PITX2 PLCXD1 PLEKHH3 PLK1 PLPP7 POLN PPFIA4 PPM1H PRC1 PRICKLE2 PRUNE1
PSRC1 PTP4A3 PURG PXMP4 RAB26 RAB3A RACGAP1 RARG RASSF2 RASSF4 RCOR2 RDM1 RGS9 RIMS3 RNF43 RP1-34B20.21 RP11-111M22.2 RP11-244H18.4 RP11-294C11.3 RP11-432B6.3 RP11-810K23.10 RPSAP41 SACK1D SEMA6D SEPTIN3
SERTAD3 SHISA3 SHROOM3 SLC17A7 SLC2A10 SLC2A12 SLITRK2 SMAD6 SMIM10L2B SMPD4P1 SOCS1 SOX2 SP8 SPRY3 SPSB4 STARD8 STRA6 SUOX THAP8 THRA TIPE1 TJP3 TMEM100 TMEM107 TMEM37
TNRC6B TNRC6C TNS2 TOX3 TPX2 TRABD2B TRAM2 TRERF1 TRIM34 TRIM69 TRO TROAP TRPS1 TUBA5P USP13 VANGL1 VANGL2 VPS37D Z97634.3 ZCCHC24 ZIC3 ZMYM3 ZNF362 ZNF467 ZNF618

Set: Doses Ionizing Similar Nf-Kappab-Dependent GSE110387 1
Study: GSE110387
